Organism: Homo sapiens
Source: CM4AI KOLF21J CRISPRi Gene Perturbation Atlas, Harmonizome

Up-regulated genes (306):
ABCA10, ABCB4, ABCC11, ABCG4, ACTR3B, ADAMTSL5, ADCK2, ADIRF, AKAP14, AKR1D1, ALLC, ANAPC2, ANGPTL3, ANKRD63, APBA1, AQP5, ARG1, ARHGAP15, ARHGDIB, ARL13A, ARRDC1, ATP5F1B, B3GNT4, BARX2, BIN1,
BMAL1, BMP4, BORCS6, C16orf96, C1QTNF1, C1QTNF7, C1R, C2CD2L, C2CD4C, C2orf80, C5orf46, C7orf25, CACNG5, CALHM2, CAMK2B, CC2D2B, CCDC38, CCDC60, CCL15, CD52, CDNF, CERCAM, CFAP418, CHRNB4, CLUL1,
CNGA4, COL7A1, COPE, CREG2, CRYGS, CSTA, CXCL1, CYB561D1, DDX43, DEGS2, DENND1C, DENND2D, DNAJB6, DRD4, EBF2, EFCAB5, EGFL6, ELF4, ELOB, ENTPD3, EPB41, EPHB3, EPHB4, F2, FAH,
FAM209A, FAM240C, FAM43B, FAM50A, FGR, FIMP1, FKBP6, FMOD, FOXD1, FUT3, GABRG1, GABRQ, GALE, GDF6, GLUD2, GMCL2, GNG2, GNGT2, GOLGA6L4, GRIN1, H4C14, HCST, HID1, HKDC1, HPD,
HPSE, HRK, HSPB6, HSPB8, HSPB9, HTRA3, IFI27, IFI35, IFTAP, ITGB3, JSRP1, KCNIP2, KCNK13, KCTD19, KLC3, KLF11, KLK4, LAG3, LCP1, LEKR1, LGALS9, LGR5, LHX9, LIG1, LIME1,
LIPH, LKAAEAR1, LMNTD2, LRRC43, LRRC51, LSG1, LSMEM2, LY6K, LYG1, MAB21L2, MAFA, MAMSTR, MAP3K6, MAP6, MED20, MFAP2, MGAT3, MIP, MMD, MMP12, MMP23B, MRPL53, MSI1, MUCL3, MYCT1,
MYH7B, MYH8, MYMX, MYORG, NAA11, NANOGP8, NMUR1, NOD2, NOX3, NOXO1, NPAP1, NRAP, NRP1, NUTM2D, NUTM2F, OCM, OR1C1, OR2A42, OR2A7, OR2H2, OR51M1, OR6A2, OTX1, P2RY11, PARP3,
PCDH20, PCDHB10, PCDHGA12, PEX12, PHB2, PIRT, PKLR, PLA2G12A, PLG, PNMA6E, PPP1R3D, PRAP1, PRR22, PRSS3, PSIP1, PSME2, PSMF1, PTGDS, PTGR3, QRFP, RAB33A, RASIP1, RASSF6, RBBP8NL, RBM24,
RBMX, RC3H1, RDH8, RERGL, RGPD5, RGS20, RGS22, RIBC1, RIPK4, RPRD2, RPS9, RXFP1, SCFD1, SCIN, SCNN1G, SCT, SEL1L2, SERINC4, SERPINE1, SETD6, SFTPB, SFTPD, SH3TC2, SHC4, SHOX,
SIGLEC7, SKI, SLC10A1, SLC10A6, SLC13A5, SLC16A11, SLC17A6, SLC22A1, SLC22A13, SLC22A9, SLC25A37, SLC2A3, SLC2A7, SLC35D4, SLF2, SLIT1, SMARCD3, SMCO1, SMIM23, SMIM47, SNAI3, SOX15, SPATA17, SPN, SRRM5,
ST8SIA4, STARD6, STX11, SULT1A3, SUN3, SYCP1, TAMALIN, TAPBPL, TAS2R30, TCHH, TCN1, TERB1, TESK1, TFPI, TGM2, TGM4, THG1L, TIMM44, TLCD2, TLL1, TMEFF1, TMEM238L, TMEM253, TMEM69, TMPRSS7,
TMSB15A, TNFRSF18, TPTE2, TRIM17, TRPA1, TRPV3, TRUB2, TSLP, TSPAN32, TTR, TUBA8, TWIST2, UAP1L1, UPK3BL2, USF3, VDR, VXN, WDR11, WDR41, WFDC10B, ZAN, ZBTB22, ZC3H11A, ZCCHC18, ZNF235,
ZNF333, ZNF366, ZNF471, ZNF525, ZNF554, ZSWIM2

Silenced gene: PPP1R11
